Organism: Rattus norvegicus
Source: Enrichr library DrugMatrix
Set type: genes differentially expressed in rat or human cells and tissues after a compound
Resource: https://ntp.niehs.nih.gov/drugmatrix/

Up-regulated or higher (254):
Atp1a3, Sesn1, Dot1l, Ankrd10, Map2k1, Tmem50a, Nisch, Dab2ip, Atp5mf, Gstp1, Dusp7, Vdac3, Miga2, Hectd1, Ttyh1, Itih3, Rap1gap, Agpat4, Bmi1, Dync1i2, Fez1, Nnat, Ndufb11, Mmp14, C1qbp,
Lzts1, Nrep, Ndrg1, Prdx2, Purg, Neurod1, Vmp1, Snrnp27, Asic3, Dbndd2, Phb2, Tpt1, Cbln1, Vim, Popdc2, Pgk1, Atp5pb, Ndufb8, Snrpel1, Rps6, Pcsk1n, Pfdn2, Atp5po, Fam107a, Slc6a1,
Zdhhc20, Rps7-ps20, Clns1a, Ank2, Trim35, Ncoa1, Pitpnm1, Tmem167b, Hip1, Mobp, Nop10, Qki, Cnot10, Selenof, Prph, Tuba1b, Myh9, Tprg1l, Fth1, Slc12a2, Mgp, C19h1orf198, Tppp3, Brk1, Use1,
Trak1, Reln, Mbp, Rpl29, Rpl23, Grin2c, Eif2s2, Ppfibp1, Hspe1, Hypk, Lgi3, Sec11c, Rps17, Ewsr1, Adnp, Gamt, Macroh2a1, Laptm4b, Myh11, Nedd4, Nme2, Maob, Jmjd1c, Psat1, Rmnd5a,
Rbp1, Tagln, Pts, Aqp4, Dyrk2, Cbx6, Sorbs1, Agt, Septin4, Churc1, Ybx3, Synj1, Klhl5, Ntmt1, Ptpn11, Tgoln2, Ndufs2, Irak1, Cnp, Pgam1, Zfp638, Klhl7, Ankrd13c, Akt1, Rps10,
Ece1, Chpt1, Uqcrh, Gstm1, Txn1, Tpd52l1, Khdc4, Btbd3, Nlgn2, Pon2, Wsb2, Mxd4, Git1, Kmt2c, Abcc1, Acly, Map3k12, Rbm10, Pnp, Atp6v1f, Bcas1, Rpl10a, Hrg, Sdhd, Clta,
Rab6a, Cd63, Csrp1, RGD1561181, Pfdn1, Pgap6, Elavl3, Pitpnb, Sptbn1, Cnksr2, Serpini1, Tacr1, Plcxd3, Rims1, Hsbp1, Eef1b2, Rack1, Slc12a5, Bzw1, Hnrnpk, Micu3, Tmed7, Arl2bp, Cnn3, Flna,
Trappc2, Map1a, Bex3, Notch2, Zfp180, Hand1, Hif1a, Poglut3, Son, Ints13, Syndig1, Tmem59l, Rps19, Phpt1, Txnip, Itga7, Col4a1, Sparc, Mag, Cltc, Dstn, Tmed10, Ndufa5, Hpcal1, Slc4a4,
Tmed9, Scn1b, Apod, Hnrnpm, Echdc1, Rpl10, Zcchc7, Ltap1, Hnrnpa1, Cdipt, Rpl35a, Irf2bpl, Rdh14, Gdi2, Ankrd46, Itm2c, Ndufa3, Pfdn5, Wdr13, Calm2, Rnase4, Rpsa, Rps8, Brox, Rps5,
Atp5mc3, Cryzl1, Il16, Rpl32, Mrfap1, Usp33, Mt3, Zfp330, C17h6orf62-ps1, Tob2, Msl2, Ywhae, Dzip1, Selenom, Igfbp5, Gja1, Gpcpd1, Tcf4, Prrt1, Ptcd3, Thada, Ttyh3, Shank3, Glul, Trappc13,
Snx5, Mtus1, Rps3a, Dennd5a

Down-regulated or lower (346):
Klc1, Atp6ap2, Arid2, Acta2, Ptgds, Acsl4, Epha4, Cabp1, Mal2, Akr1a1, Zeb1, Rita1, Hipk1, Ggh, Ghdc, Smim48, Sncb, Ppp2ca, Clu, Yipf5, Dohh, Uqcc2, Dctn5, Rab3a, Meg3,
Smap2, Eif3g, Scg5, Ttc13, Sytl2, Ypel3, Vsnl1, Macir, Rraga, Ywhag, Apoe, Med10, Farsb, Ctsf, Pgrmc1, Prelid1, Nap1l4, Vps29, Gclc, Cnpy3, Baiap2, Mrps9, Brd2, Nrsn1, Gsta2,
Cert1, Egr4, Alas1, Dusp14, Psmd4, Atp5f1d, Habp4, Sae1, Upf3b, Pdp1, Camsap2, Scd2, Ywhah, Puf60, Gng3, Dkk3, Bap1, Ifngr1, Hmga2, Sorbs2, Ctxn1, Tspyl4, Pcbp1, Wbp2, Nptn,
Dnaja2, Ndufs6, Csde1, Ina, Aldoc, Nudt4, Cdh13, Anapc11, Mat2b, Prickle3, Ly6h, Atp6v0e2, Rrp7a, Ubqln1, Stx7, Usp5, Yrdc, Dusp2, Marcksl1, Adcy3, Sdhb, Plp1, Rnf5, Enc1, Chtopl1,
Faim2, Calm3, Sv2b, Ccng1, Gap43, Cacna2d3, Med1, Hcfc1r1, Yipf1, Mrpl10, Vps25, Hprt1, Gnb1, Cops9, Samd9, Emc10, Ggt7, Sirt5, Kcna2, PMF31, Uqcrc2, Plec, Rnf10, Vdac2, Mrps25,
RGD1563521, Plk2, Gpr85, Cdc50a, Tmem222, Kifbp, Nsmf, Stx1b, Ddx6, Ccn3, Mtor, Necap1, Tyro3, Psmd6, Coa5, Ppa1, Rps20, Sparcl1, Negr1, Gars1, Gria2, Cx3cl1, Ramp1, Bnip3l, Bcas2,
Ptprn2, Arpc1a, Elmod1, Syt17, Spats2, Syne1, Fabp7, Rab11b, Gnao1, Capn15, Tmem178a, Srsf5, Ppp1r1b, Selenop, Rhog, Gstm5, Hdac11, Gpr88, Atg101, Fbxo11, Tmcc2, Penk, Ubl3, Tollip, Rnasek,
C1qtnf4, Adora3, Anapc5, Tbca, Ppp2cb, Cd99l2, Mpc1, Gga3, Rtn1, Chd3, Sumo3, Elfn2, Vps51, Ppp3r1, Rps11, Id3, Hspa8, Prcc, Nsf, Pmvk, Psmb3, Cort, Pi4ka, Fam76a, Grin1,
Cacna2d1, Alcam, Lmbrd1, Psmc2, Mtcl1, Cdc42, Psmb7, Swi5, Atp2b1, Mrpl16, Cstb, Rgs4, Tnfsf12, Armcx3, Ap2m1, Trrap, Scoc, Ppp1r9b, Rab26, S100b, Dst, Cox14, Zwint, Rpl12, Rasl10b,
LOC120102456, Fbh1, Ola1, Gpm6a, Rpl6, Camk2n2, Eif5, Atp5f1c, Fbxw11, Snw1, Nell2, Ddn, Atp6v1c1, Nherf1, Guk1, Nptxr, Astn1, Nudt16l1, Terf2ip, Map2k5, Camk2n1, Zfhx4, Mob4, Ldha, Fkbp1a,
Fmnl1, Cdk19, Stmn3, Cbln2, Cacnb3, Psma4, Degs1, Ldhal1, Camk2b, Cfl1, Cplx2, Samm50, Psmd3, Tomm34, Ppp1ca, Kcnab1, Chgb, Pnck, Tmem38a, Ppp1r12c, Tubb4b, Lrp1, Sh3bgrl3, Camk2g, Copb2,
Hpca, Isyna1, Plekha1, Crym, Cavin3, Ndrg4, Trim2, Extl2, Kctd1, Ar, Anapc2, Lin7b, Mrps35, Cyp51, Sub1, Snn, Wdr12, Ncdn, Pgp, Apoo, Tmem80, Lamtor2, Atp1b1, Pgrmc2, Btbd1,
Prpsap2, Dalrd3, Pabir1, Ncald, Pkig, Bsn, S100a16, Nit1, Sccpdh, Sst, Nap1l1, Slc25a36, Large1, Dync1i1, Ndufa10l1, Cyrib, Pecr, Idh3g, Kif21a, Atrnl1, Isg20l1, Zmat2, Dynll1, Kifap3, Kcnb1,
Ndufb10, Arl8b, Gda, Atp6v1a, Nipsnap1, Slc17a7, Marchf6, Dhrs1, Strn4, Ibsp, Ift38, Syt5, Pip5k1c, Cox7a2l, Slc16a1, Pde10a, Npy, Syngr3, Ppp3ca, Ythdf1, Ttc1

Gene list: Caffeine-93 mg/kg in Water-Rat-Brain-3d
